# etamivan-7260

Organism: Homo sapiens
Source: Harmonizome dataset CMAP Signatures of Differentially Expressed Genes for Small Molecules
Set type: small molecule perturbation
Association: gene-small molecule associations by differential expression of gene following small molecule perturbation
Measurement: gene expression by microarray

Increased expression (97):
MMP14, IFT54, BAIAP2, ZNF688, EPM2A, FLI1, SNAPC2, LRRC23, ZNF391, MAML3, PPT2, EGFR, FRS2, SLC35F6, PAX5, SAPCD1, RERE, TUBA3C, PCM1, PLCH1, SLC39A1, AP2A2, STAT1, H1-0, WBP4,
GIT2, TJAP1, B3GNT2, DUSP7, RABEP1, LAMP1, MYL4, EMSY, BCL11B, H1-3, VPS13D, METRN, HSF1, TNFRSF25, FAAP100, GULP1, APP, STK16, ACBD4, SNX13, NACA2, GPATCH2L, LIG4, RAD23B, PCOLCE,
LOC202181, LRRK1, REM1, QKI, RUNX1, PLXDC1, HDAC7, KIAA0319L, IL1A, AP2B1, NPM3, GATA2, LNPEP, WWC1, SYT1, AK1, SF3B3, KIF5C, PHF3, STIM1, CORT, LRRC41, CYP1A2, ATXN2L, PARVA,
SLC20A2, CBX8, ZFYVE9, NF2, IPO8, PPP3R1, STAG3L4, MAPK8, HOMER2, PIP5K1A, BAX, VAMP2, USP29, ALDH3B1, CTSZ, WDR37, C1S, PATZ1, ZNF764, ABHD2, ELK3, NXT2

Decreased expression (98):
FLRT3, LRRC37A3, EFNA1, NDUFAF7, H2AC11, PIGZ, TSPAN15, CDH3, COQ6, ZNF227, SMG1, ZNF721, NBEAL2, MAST3, MCM3AP-AS1, GPATCH2, COCH, TMA16, MFSD11, DRC8, MAP1S, USP5, MYLK, NUDT6, TSKU,
ATG16L1, NECAP1, PTCD2, NSMF, MAP3K14, GNA13, BBS10, MCMBP, SNIP1, METTL2B, EVPL, FSTL3, ACTMAP, RPS6KA4, SUZ12P1, DTWD1, ECM1, NTSR1, SDC3, MED22, VASH2, ERCC5, PIEZO1, MAGOHB, F2R,
DNAJC22, AUH, CUL9, MACROH2A2, TRIM16, TAGLN3, PHLPP1, GUSBP3, MICALL2, GINS4, ERCC8, ZNF324, ACSF2, RNF123, PARP12, ARMC6, TMCC2, TM7SF2, MECR, HOOK2, EPHA4, PLA2G4A, HIRIP3, GPR137B, KIAA0753,
POLR1B, HHEX, C1orf35, TPK1, SPAG7, DCAF13, ZNF226, HYI, OLFML2A, NDE1, LDAF1, PLEKHA2, KLK5, SLC38A12, CENPQ, PRRG4, ZNF652, LRIG2, USB1, DDIT4, MYO1D, FBXO46, POMT1
